Organism: Homo sapiens
Source: Harmonizome dataset CM4AI KOLF21J CRISPRi Gene Perturbation Atlas
Set type: gene perturbation
Association: gene-gene perturbation associations by differential expression of gene A following perturbation of gene B
Measurement: gene expression by RNA-seq

Increased expression (206):
FCGR2A, PARP3, CDH5, OR52H1, SPATA31A5, AKR1C2, PGAM2, EPPIN, TM4SF1, SERPINE1, SIX1, TSSK4, MS4A6E, SCN10A, PAK2, LGALS7B, TUBA3D, ACTL10, RLBP1, OR2A1, SLC22A11, MEP1A, UPB1, OR2AG1, GNAT2,
S100A7, S100A5, TMEM121, LRRC63, TAS2R10, RASSF6, CLEC14A, ATG4B, CARD18, OR13C3, RAPSN, GJB3, CORT, KCNJ1, NPSR1, BATF, ASB12, MUSK, KCNRG, CYP4F12, SPHK1, CATSPERT, FAM237B, RETREG1, ANGPTL8,
H3-5, GBP7, YIPF7, ROPN1L, OPRM1, PITHD1, SMIM40, PLAAT4, KASH5, SPATA31G1, GOLGA6L25, OR56B2, TEX50, H2BK1, C17orf113, OR52P1, CLEC20A, RTL5, ZG16, SPI1, C7orf57, CACNG2, C1QL2, TBX6, IL5,
DMBX1, TACSTD2, OR2AT4, TMEM233, SHC4, MOV10L1, HNF1A, RHCG, CEACAM8, C1QTNF9B, PAPOLB, PROC, PROZ, FOXC2, SMTNL1, OSTN, CKM, CIDEA, GRK7, THTPA, CRYBB3, CXCR2, CPSF4L, DGCR6, F11,
FAM177B, NIPAL4, SERPINB10, EXTL1, CHRFAM7A, KRT16, CPM, APOB, VAX2, NACA2, HAMP, RAD21L1, RNF112, DNAJC15, C22orf42, TP63, GPR68, QRFP, TYR, ESPNL, LMX1B, CLEC18B, SAP30, PDK4, SUPT5H,
KIFC2, MUC17, LYL1, BCO1, SLC22A24, CATIP, DMRTA2, CHIT1, ITGA11, PDCD1LG2, OR52N4, PRDM1, OR51I2, NKPD1, FUT3, GH1, GPRC5A, PPP1R3A, TGM3, TEX38, PATE2, APOL1, ITPKA, ATP6V0D2, CLCNKB,
SNTN, THEMIS, SLITRK1, IL18R1, CELA2B, PNLDC1, SPAG6, MAPK11, WFDC13, TSKS, LPAR5, TSSK1B, PSORS1C1, IRX3, REEP1, IFT70A, ZNF557, ZNF699, FEM1C, STRN, GDF11, SLC7A3, ZMYM5, CER1, SPMIP2,
UPF3B, CCKBR, HMBS, TACR3, NTNG2, KIF4A, ZNF747, RSPO4, MAGEF1, AGO1, SLC25A51, TRABD, SLC37A1, CATSPERG, GATD1, SPSB2, ZBTB11, ZNF234, RUBCN, FIBP, PIAS3, RANBP3, HSPA13, BLOC1S6, CNOT7,
CNKSR2, HSPB1, GNPTAB, YPEL4, ZNF256, PPP1R10

Decreased expression (109):
GNB3, CXCL1, VAMP1, DET1, TNK2, HGD, ARPC1A, NPPC, FGF20, ABCG4, LCN10, SIAE, SLC35E3, FXYD3, GRM2, ITIH4, ATP1A2, CATSPERQ, S100A2, KIRREL2, C19orf73, MIER2, SLC22A1, LAMA3, HSPA4,
CCNL2, FMO1, FKBP6, CARMIL3, ZNF723, MLANA, ARL8B, OAS3, WSCD2, TLE3, LDHAL6A, MIB2, CXCL14, ZAN, MON1A, SYT15B, SULT6B1, ZNF296, PDCL2, PRPH2, GPRC6A, PLCL1, EBF2, PHLDA3, TMEM61,
ZNF628, CBX6, RABGGTA, LYG1, KLHDC3, JPH2, CPN1, MED30, NAP1L5, NACAD, CERS3, ZNF471, PLA2G2A, NGB, FTCDNL1, PTRH2, TMPRSS9, EMID1, CYB5R1, VMP1, GPAT3, RNFT1, MFHAS1, DNMT1, NSA2,
TSPAN4, SLA2, SCN1B, SMIM10, CRYGD, TFCP2L1, F13A1, TDRD5, TJP1, FEZ2, RSPH14, LPCAT3, ZNF33A, DDX52, GALNT2, NINL, NDC80, GLI2, MRE11, TECTA, BPTF, SUV39H1, CREB3L4, COQ10A, EXOC2,
COG2, ZFYVE1, ADCY7, DUOX1, SWAP70, IMPACT, CNKSR1, PARD6A, GAR1

Gene set: PINK1
PTEN induced putative kinase 1. This gene encodes a serine/threonine protein kinase that localizes to mitochondria. It is thought to protect cells from stress-induced mitochondrial dysfunction. Mutations in this gene cause one form of autosomal recessive early-onset Parkinson disease. [provided by RefSeq, Jul 2008] (NCBI Entrez Gene Database, 65018)
